Organism: Homo sapiens
Source: Harmonizome dataset Tahoe Therapeutics Tahoe 100M Perturbation Atlas
Set type: drug perturbation
Association: gene-drug perturbation associations by differential expression of gene following drug perturbation
Measurement: gene expression by RNA-seq

Increased expression (100):
- MYH9 (myosin heavy chain 9)
- LAMB3 (laminin subunit beta 3)
- HSP90AB1 (heat shock protein 90 alpha family class B member 1)
- MACF1 (microtubule actin crosslinking factor 1)
- KRT17 (keratin 17)
- LAMC2 (laminin subunit gamma 2)
- CALR (calreticulin)
- NAV2 (neuron navigator 2)
- HNRNPA1 (heterogeneous nuclear ribonucleoprotein A1)
- HSP90B1 (heat shock protein 90 beta family member 1)
- MYO6 (myosin VI)
- TRIO (trio Rho guanine nucleotide exchange factor)
- DSPP (dentin sialophosphoprotein)
- UGCG (UDP-glucose ceramide glucosyltransferase)
- PLEC (plectin)
- SLC2A1 (solute carrier family 2 member 1)
- DSCAM (DS cell adhesion molecule)
- SPTBN1 (spectrin beta, non-erythrocytic 1)
- ABTB2 (ankyrin repeat and BTB domain containing 2)
- BIRC3 (baculoviral IAP repeat containing 3)
- C3 (complement C3)
- HUWE1 (HECT, UBA and WWE domain containing E3 ubiquitin protein ligase 1)
- SMAD3 (SMAD family member 3)
- ERRFI1 (ERBB receptor feedback inhibitor 1)
- TMSB4X (thymosin beta 4 X-linked)
- PPP1R15A (protein phosphatase 1 regulatory subunit 15A)
- EEF2 (eukaryotic translation elongation factor 2)
- KRT18 (keratin 18)
- PICALM (phosphatidylinositol binding clathrin assembly protein)
- AFDN (afadin, adherens junction formation factor)
- CTNND1 (catenin delta 1)
- MAP4K4 (mitogen-activated protein kinase kinase kinase kinase 4)
- ATP13A3 (ATPase 13A3)
- KRT8 (keratin 8)
- ARGLU1 (arginine and glutamate rich 1)
- H1-4 (H1.4 linker histone, cluster member)
- TNIP1 (TNFAIP3 interacting protein 1)
- NCEH1 (neutral cholesterol ester hydrolase 1)
- ARRDC3 (arrestin domain containing 3)
- RPL3 (ribosomal protein L3)
- LDHA (lactate dehydrogenase A)
- APLP2 (amyloid beta precursor like protein 2)
- SET (SET nuclear proto-oncogene)
- NUMA1 (nuclear mitotic apparatus protein 1)
- NCOA3 (nuclear receptor coactivator 3)
- HNRNPA2B1 (heterogeneous nuclear ribonucleoprotein A2/B1)
- EPS8 (EGFR pathway substrate 8, signaling adaptor)
- PGK1 (phosphoglycerate kinase 1)
- RPL4 (ribosomal protein L4)
- HIVEP2 (HIVEP zinc finger 2)
- HMGB2 (high mobility group box 2)
- MYO5B (myosin VB)
- LPP (LIM domain containing preferred translocation partner in lipoma)
- LAMA4 (laminin subunit alpha 4)
- RUNX1 (RUNX family transcription factor 1)
- ELF3 (E74 like ETS transcription factor 3)
- NPM1 (nucleophosmin 1)
- MBNL2 (muscleblind like splicing regulator 2)
- TNFAIP2 (TNF alpha induced protein 2)
- IGF2BP2 (insulin like growth factor 2 mRNA binding protein 2)
- LUC7L3 (LUC7 like 3 pre-mRNA splicing factor)
- ANO6 (anoctamin 6)
- PDIA3 (protein disulfide isomerase family A member 3)
- VCL (vinculin)
- ERO1A (endoplasmic reticulum oxidoreductase 1 alpha)
- FNDC3B (fibronectin type III domain containing 3B)
- DYNC1H1 (dynein cytoplasmic 1 heavy chain 1)
- AKAP13 (A-kinase anchoring protein 13)
- SEPTIN9 (septin 9)
- DST (dystonin)
- SPTAN1 (spectrin alpha, non-erythrocytic 1)
- DDIT4 (DNA damage inducible transcript 4)
- KIAA1671 (KIAA1671)
- CCNY (cyclin Y)
- PTK2 (protein tyrosine kinase 2)
- XPO1 (exportin 1)
- YWHAZ (tyrosine 3-monooxygenase/tryptophan 5-monooxygenase activation protein zeta)
- TSC22D2 (TSC22 domain family member 2)
- TFG (trafficking from ER to golgi regulator)
- KTN1 (kinectin 1)
- TMF1 (TATA element modulatory factor 1)
- THBS1 (thrombospondin 1)
- MYL6 (myosin light chain 6)
- PRRC2C (proline rich coiled-coil 2C)
- ADAM9 (ADAM metallopeptidase domain 9)
- TACSTD2 (tumor associated calcium signal transducer 2)
- PLAU (plasminogen activator, urokinase)
- HDGF (heparin binding growth factor)
- TPM3 (tropomyosin 3)
- NACA (nascent polypeptide associated complex subunit alpha)
- ARHGAP29 (Rho GTPase activating protein 29)
- FLNA (filamin A)
- FMNL2 (formin like 2)
- ECT2 (epithelial cell transforming 2)
- ARHGAP26 (Rho GTPase activating protein 26)
- GBE1 (1,4-alpha-glucan branching enzyme 1)
- EPB41L2 (erythrocyte membrane protein band 4.1 like 2)
- NUP58 (nucleoporin 58)
- FHIP1A (FHF complex subunit HOOK interacting protein 1A)
- PPP6R3 (protein phosphatase 6 regulatory subunit 3)

Decreased expression (100):
GAPDH RPS6 HMGA1 TMSB10 TPT1 MT2A FTH1 LOC102724023 LY6E CD55 RPL34 PPDPF PTMA H1-0 EGR1 RPLP1 FTL AHNAK TM4SF1 PLSCR1 RPS24 HMGB1 RPS19 ANXA2 YBX3
NRP1 RPS15 DEK EFNA5 MUC4 DLG1 RPL28 S100A9 RPL12 DSG2 ARF4 FUT8 RAB1A RPL35A ANKHD1 RPL8 RPLP0 TAX1BP1 EIF2AK2 GNAS NPEPPS RPS14 ZBTB20 IGFBP3 INPP4B
RRBP1 WSB1 HLA-C RHEB F3 GOLGB1 WARS1 IFITM1 PLEKHA5 H3-3B EFHD2 PARP14 FRMD5 HLA-E GCC2 ATF7IP TUBB ECD ZMYND8 XRN1 PARP4 TNFSF10 FOS TMEM123 COXFA4L3
SENP5 POLR2A ARPC2 EMP1 DDX60 RNF168 SMCHD1 BMPR2 GTF2B S100A6 SMURF2 RPS21 ASH1L ITFG1 OSMR BTG3 ALCAM IFI44 UFM1 IER3 STAU1 ASTN2 UBC RAB5A ATP5F1B

Set: Flumatinib (mesylate)_Panc 03.27
Flumatinib (mesylate) perturbation in Panc 03.27 cell line (Tahoe Therapeutics)
